Organism: Homo sapiens
Source: Harmonizome dataset LINCS L1000 CMAP Signatures of Differentially Expressed Genes for Small Molecules
Set type: small molecule perturbation
Association: gene-small molecule associations by differential expression of gene following small molecule perturbation
Measurement: gene expression by L1000 assay

Increased expression (61):
DNAJB2, SLC1A1, LBH, ICAM1, CRABP2, FYN, AHNAK, ALCAM, DUSP1, FTH1, AQP1, MYLK, OXTR, EFEMP1, BCAM, NMU, RHOQ, STXBP2, FLNA, AMOTL2, SCNN1A, AOPEP, CLU, TPM2, TPP1,
ACKR3, TRIM16, TPM1, PTGIS, RPL37A, ZHX2, PDGFRL, AKAP12, FAM107A, MUC1, DHCR24, CRYAB, OSR2, NFKBIA, IL1R1, CAPN1, CUX1, TIPARP, LMCD1, 1060P11.3, PLPPR4, GADD45A, MXRA5, SERPINB9, OSBPL9,
NEDD9, PIR, EPAS1, ATF3, IGFBP3, DHRS2, FOSL2, PRKCI, FBLN1, STC2, HMOX1

Decreased expression (61):
AURKB, PTPRN2, MMP1, NCAPG2, GALNT3, MYBL1, SPRY4, DUSP6, PRSS2, PHLDA1, CEACAM1, NUSAP1, CDCA4, TMPO, MCM5, CKS1B, IGL, MCM10, CCND1, CALM1, CXCR4, RRM1, STMN1, TRBC1, SOX9,
MCM3, H4C3, CCNA2, STX1A, CKLF, ADRB2, ANP32E, COL13A1, SCML1, RANBP1, HMGB2, POLE2, EZH2, MMP9, TGFA, MCM2, MCM6, AZGP1, RASA1, LGALS4, RNF128, TOP2A, H2AX, NAV3, PCLAF,
SMTN, PCNA, CCL19, DNAJC9, SLC20A1, PHLDA2, CSE1L, CCNE2, IL13RA2, FEN1, GINS2

Gene list: BRD-K37687095_AZD-8330_MDAMB231_24_h_10_um
